CAMKK2 knockdown 96h A375
Homo sapiens, Enrichr library L1000 Kinase and GPCR Perturbations

Set type: genes differentially expressed after knockdown, knockout, mutation or overexpression of the named gene
Resource: https://clue.io/

Up-regulated or higher (300):
SGCA MKRN3 NOX3 HRH4 KRTAP1-3 NSUN5P1 DPH5 SORCS3 DPY19L4 TAOK3 EPCAM PURG KDM8 MSH2 PLAAT2 SART3 CDC14B KIAA0319 AQP4 TRABD SERTAD3 NPHP1 TRMT9B OR7C1 MUC7
BTC XPO7 ING1 PTEN SPICE1 KLHL1 GPR75 ZNF460 EIF3J IL12B AGPAT4 TCF25 KLF5 ELOVL5 HLA-DPA1 MAPKAPK5-AS1 H2BC10 DVL2 WDR45B SOCS6 ASB4 CHAT SLC35A3 MSANTD2 GCNT4
SLC25A30 EFCAB6 RAB33A GARNL3 IFNA5 ZMYM6 PPARA CYTH2 ELAC2 YBX3 AGBL3 YY2 C3orf52 TMOD2 OR7A10 NPR3 DUSP22 EID1 ZNF674 ZNF480 DDX43 COL19A1 HTRA2 RGS12 NOVA1
OTUD7B ANKRD17 TRIM15 ZNF214 ZNF280B CAB39L MILR1 PCDH11X GNB5 RABEP1 H2BC11 ZNF146 RFX7 NR2C2 OR7E87P ZNF80 FGF22 AFDN SMR3B ELOA2 CYSLTR1 GPR162 SH3YL1 CSNK1D IL18R1
LAMC2 KATNIP ADGRV1 CFAP44 SQOR NHERF2 RGS7 KIAA1549L TBL1Y FMNL1 MAP1A FBXO24 TNPO2 NDE1 MYH7B KRT12 ARHGAP22 IFNA16 ZBTB25 H3C11 RAPGEF2 EPHB2 ATXN3L IFNA1 RASAL2
ZMAT5 GAGE1 SRSF10 FBXW2 MVK HRC IFNA6 NDRG3 TCF20 LINC00837 ATF7 H3-4 NOP14-AS1 GNL3LP1 OR2F2 LCMT2 UST CRYBA1 PAPOLB GTF2A1 SSTR3 YIPF1 SCN11A ORC2 PCID2
SLC7A4 TSPAN1 CEP152 ZNF471 PRR3 MIS12 ZFAND3 IFNA2 STEAP1 INTS7 ATF4 WDR25 BCKDHA AP4E1 PRRC1 SLC26A1 PKD2L2 SPATA1 PCDHB17P POLL MEGF8 KRTAP9-9 MCF2 EFNB1 CTAGE1
LONRF3 PCDHA10 AKAP13 HLA-DRB4 FIP1L1 CANT1 LSM2 NOL10 CDKAL1 IMPG1 MLNR LOC57399 SLC25A31 SPAG8 UBE2K CHM H2AP RALGAPB SPHK2 IL5 LOC100127886 PPP2R1A DCC CORIN LMO1
FAM182B PHF14 PDE12 CHRNB4 LAMA1 NEUROG3 FRS3 FAM193A IDUA MAPKAPK5 TNNT3 ECPAS NCALD TAF6L DOK2 MTHFR FMO5 SBF1 LOC100134713 TMEM131 RBM10 FAM204A FAM13C NAA11 PSMB2
SLC29A2 PNLIPRP2 MDM2 RPL7 PCGF1 MCF2L-AS1 SOX1 SFN NRDE2 RRP8 PRPF18 NF2 SATB2 ERAP1 FAM224A LOC100505960 GLUD2 ZNF81 PTPN11 CCN3 SLIT1 WWC1 RBMS2 ALG8 UBXN2B
NPHS1 PTER PREX2 DHX34 EFCAB11 BLTP3B JHY LOC100287483 TIGD6 MVD TRMT44 SEMA3D ZBTB14 ACSM1 PNMA2 ONECUT2 RARS2 ELOVL4 ZNF780B THAP9 DDX42 NPVF LRRC37BP1 GNA12 CSNK1A1
FOXC2 GPR4 DEDD ANP32A-IT1 DONSON NGB MLH3 PPP4R4 NT5C2 FABP3 ZC3H14 SYCE1L RIPPLY3 ADSS2 ITGB1 BAIAP2L2 VCPIP1 PHAF1 EPS15L1 LOC100294145 PPAT GLA GAD1 KCNK13 GLRA3

Down-regulated or lower (300):
GNPAT, PRDM2, ATP4B, ZFTA, COQ3, OCM2, DPF2, PRND, GDF10, OSMR, PMM2, ARMC8, RNGTT, FRAT1, AARS1, SLC22A14, P2RX3, TP53TG1, RBPJL, DLX4, LYL1, POT1, SLC38A12, RECQL4, RND3,
PAH, LTC4S, TXNDC9, LIMS3, EFCC1, NPC1L1, CCDC70, OTUB1, MYCNOS, DDX3X, SYNGR1, PLA2G6, PRR14L, FBXO9, GRIK3, PHF20L1, KDM4C, CEP164, GMCL1, KIF5C, ACVR2B, SMPD1, FMO1, STAM, TEX11,
AMMECR1, POU3F1, GOLGA2, FAM163A, MRPL35, ZPBP, CNOT1, ABCA4, UMPS, OR1A1, OR1E1, CALD1, GTF3C1, GDF2, SDK2, KDM4D, NT5C, ARPIN, FTSJ3, ASPM, OR7E47P, MPO, EML2, TRPC7, CCSER2,
SIGLEC8, CCL5, CATSPERZ, CTSF, H1-10, GORASP2, AMBP, RUFY2, LINC01587, KIR2DS2, PRSS21, PIGZ, IP6K1, TACR1, HAX1, NCSTN, GSTT4, DAB2, CETP, LOC100272228, ADIPOR2, GOLGB1, JCHAIN, RENBP, MYNN,
PHEX, SEC24B, LTB4R, HFE, CLDN10, SLC5A5, KIFBP, CYLC2, KCTD2, SNX29, EVPL, ZNF3, SMPDL3B, TES, RABEP2, SMG6, MOSPD3, RFPL3, CNTNAP2, ASAP3, FMO6P, AKR7A3, TRH, UCP3, POMT1,
NECTIN1, ZNF384, DNAH2, PHLDB1, PCYT1B, SASH1, KISS1, PRRC2C, RGCC, EBI3, ALDH4A1, CTSE, PCDH1, NOS3, NAA80, CASR, C3orf36, DUSP26, ONECUT1, PROZ, A4GNT, ROS1, PKP3, RABL3, FABP4,
OR2S2, SDC1, TERF2IP, ATF6B, GSK3A, CHD5, IGF1R, ACR, EDRF1, HACL2, FBP1, CERS2, ZSWIM8, MMP24, PFKFB4, TTC21B, WASHC5, APBB1, RAB3A, GPSM2, MBL1P, FUT3, PRPS1L1, FOXJ1, RGS5,
LOC730227, PAX5, IARS2, LOC399491, GPD1, RRM2, INCENP, PON1, GABARAPL3, MED31, UBQLN3, SYCP2, PISD, DLX6, B3GALT4, HIPK3, SNAP25, BTN2A2, ZC3H12A, BCL2L2, ZNF654, HTR1D, LRRC40, NXPH4, YY1AP1,
XAB2, CACFD1, TBC1D19, DNAAF5, SLC19A3, TSPO2, FURIN, PYHIN1, PTPRH, ZKSCAN3, TNKS, DNM2, TLR3, OPLAH, FAM3A, NUDT2, LARGE1, GCGR, RPS15A, OR7E14P, RNF126P1, ADH7, CCR5, ARHGAP24, BEAN1,
KRT37, WFDC8, KLKB1, PIN4, CLASP1, USP29, PHF7, BCL9, MKS1, DNAJC11, KCNK7, KSR1, GSTO1, PHTF2, SLC22A2, CHRNA2, MBOAT7, DNTTIP2, CTRL, PTBP2, KRTAP5-9, DSC2, BBOX1, OSBPL10, UBE2G1,
SNTB2, B3GNT4, LRRC61, PRKACG, TTI2, SND1-IT1, AOC4P, BCORL1, KREMEN2, CYP2A7, HSF2BP, PTH1R, GK2, SLC13A4, KIR2DL2, VPS9D1, N4BP2L2-IT2, ITPR2, SNCG, LINC00474, PPIB, PLEKHA5, DDX60, TMEM39A, LRRC14,
PGK2, DEPDC5, NTHL1, GRIP2, NPHP4, LILRB3, SUCLG1, EVX1, NBEA, C1orf35, IRX4, SEMA4G, NPPA, RHPN1-AS1, FHOD1, ELOB, GLE1, CACNG5, C2orf72, AHDC1, PATJ, PLA2G4A, PIERCE1, NPHS2, ITSN2
